Organism: Homo sapiens
Source: Enrichr library LINCS L1000 Chem Pert
Set type: genes differentially expressed after treatment with a drug or compound
Resource: https://clue.io/

Up-regulated or higher (60):
ABCA4, ABI2, ACHE, ADCY2, AHNAK, ALPG, ANKRD46, APBA1, APOC4, APOE, ARAP2, ARHGAP35, ARIH1, ASXL2, ATP6V0E1, AURKA, BABAM2, BAZ2A, BIRC3, C1orf35, CD3G, CHD3, CNDP2, CNNM3, CNPY3,
COL19A1, CRB1, CTDSPL, CTSE, CYP2R1, CYP39A1, CYP51A1, DBP, DEXI, DPYD, DSP, EHD2, EID1, ELK4, EPOR, FGA, FOXG1, GNAT1, GSDME, GYG2, HESX1, HTR3A, IL16, IL6ST, IRF1,
ITGA2B, ITGB1BP2, ITGB5, KRT10, KRT84, MEST, PDS5A, PSMB10, QKI, WASHC3

Down-regulated or lower (46):
- ACOX1 (acyl-CoA oxidase 1)
- ADAMTS8 (ADAM metallopeptidase with thrombospondin type 1 motif 8)
- APOE (apolipoprotein E)
- APOOL (apolipoprotein O like)
- AQP1 (aquaporin 1 (Colton blood group))
- AVIL (advillin)
- BDH2 (3-hydroxybutyrate dehydrogenase 2)
- CACNA1I (calcium voltage-gated channel subunit alpha1 I)
- CACNG4 (calcium voltage-gated channel auxiliary subunit gamma 4)
- CCDC59 (coiled-coil domain containing 59)
- CCR9 (C-C motif chemokine receptor 9)
- CD24 (CD24 molecule)
- CDC14B (cell division cycle 14B)
- CDX1 (caudal type homeobox 1)
- CEP104 (centrosomal protein 104)
- DDR2 (discoidin domain receptor tyrosine kinase 2)
- DNASE1L2 (deoxyribonuclease 1 like 2)
- DYRK2 (dual specificity tyrosine phosphorylation regulated kinase 2)
- GALNT3 (polypeptide N-acetylgalactosaminyltransferase 3)
- H2BC8 (H2B clustered histone 8)
- HACL2 (2-hydroxyacyl-CoA lyase 2)
- HEY1 (hes related family bHLH transcription factor with YRPW motif 1)
- HLA-DMB (major histocompatibility complex, class II, DM beta)
- HMGA2 (high mobility group AT-hook 2)
- IDUA (alpha-L-iduronidase)
- IPO7 (importin 7)
- ITGB3BP (integrin subunit beta 3 binding protein)
- ITGB5 (integrin subunit beta 5)
- ITPR1 (inositol 1,4,5-trisphosphate receptor type 1)
- LARP1 (La ribonucleoprotein 1, translational regulator)
- MOK (MOK protein kinase)
- NPR2 (natriuretic peptide receptor 2)
- NPRL3 (NPR3 like, GATOR1 complex subunit)
- NRCAM (neuronal cell adhesion molecule)
- NRG1 (neuregulin 1)
- NRIP3 (nuclear receptor interacting protein 3)
- PPP1R14B (protein phosphatase 1 regulatory inhibitor subunit 14B)
- PRAMEF11 (PRAME family member 11)
- PUS7L (pseudouridine synthase 7 like)
- QPCTL (glutaminyl-peptide cyclotransferase like)
- SFN (stratifin)
- SOS2 (SOS Ras/Rho guanine nucleotide exchange factor 2)
- TAF1D (TATA-box binding protein associated factor, RNA polymerase I subunit D)
- UCP3 (uncoupling protein 3)
- YRDC (yrdC N6-threonylcarbamoyltransferase domain containing)
- ZXDB (zinc finger X-linked duplicated B)

Set: CPC019 HA1E 6H-BRD-K11072542-10.0
